Organism: Homo sapiens
Source: Harmonizome dataset Tahoe Therapeutics Tahoe 100M Perturbation Atlas
Set type: drug perturbation
Association: gene-drug perturbation associations by differential expression of gene following drug perturbation
Measurement: gene expression by RNA-seq

Increased expression (100):
- PABPC1 (poly(A) binding protein cytoplasmic 1)
- HSP90B1 (heat shock protein 90 beta family member 1)
- TPM3 (tropomyosin 3)
- POLR2A (RNA polymerase II subunit A)
- ERO1A (endoplasmic reticulum oxidoreductase 1 alpha)
- KTN1 (kinectin 1)
- ZCCHC7 (zinc finger CCHC-type containing 7)
- COPA (coat protein complex I subunit alpha)
- HSPA5 (heat shock protein family A (Hsp70) member 5)
- IGF2 (insulin like growth factor 2)
- GOLGA4 (golgin A4)
- CANX (calnexin)
- P4HB (prolyl 4-hydroxylase subunit beta)
- EGR1 (early growth response 1)
- NUP58 (nucleoporin 58)
- PFN1 (profilin 1)
- HMGA1 (high mobility group AT-hook 1)
- ATXN2 (ataxin 2)
- AKAP9 (A-kinase anchoring protein 9)
- MKI67 (marker of proliferation Ki-67)
- HSP90AB1 (heat shock protein 90 alpha family class B member 1)
- TLN1 (talin 1)
- EEF2 (eukaryotic translation elongation factor 2)
- GOLGB1 (golgin B1)
- SEC31A (SEC31 homolog A, COPII component)
- RAD51B (RAD51 paralog B)
- CCNL1 (cyclin L1)
- NUFIP2 (nuclear FMR1 interacting protein 2)
- RPL13A (ribosomal protein L13a)
- HNRNPA1 (heterogeneous nuclear ribonucleoprotein A1)
- SYNE2 (spectrin repeat containing nuclear envelope protein 2)
- HERC4 (HECT and RLD domain containing E3 ubiquitin protein ligase 4)
- GFPT1 (glutamine--fructose-6-phosphate transaminase 1)
- CALU (calumenin)
- EEF1G (eukaryotic translation elongation factor 1 gamma)
- CALR (calreticulin)
- ADAR (adenosine deaminase RNA specific)
- NFAT5 (nuclear factor of activated T cells 5)
- SBNO1 (strawberry notch homolog 1)
- HELZ (helicase with zinc finger)
- COPB2 (coat protein complex I subunit beta 2)
- PRKRIP1 (PRKR interacting protein 1)
- PYGL (glycogen phosphorylase L)
- TFG (trafficking from ER to golgi regulator)
- SRP54 (signal recognition particle 54)
- TMEM165 (transmembrane protein 165)
- SMC4 (structural maintenance of chromosomes 4)
- CAMTA1 (calmodulin binding transcription activator 1)
- TNPO3 (transportin 3)
- PDIA4 (protein disulfide isomerase family A member 4)
- P4HA1 (prolyl 4-hydroxylase subunit alpha 1)
- PNN (pinin, desmosome associated protein)
- HYOU1 (hypoxia up-regulated 1)
- LMAN1 (lectin, mannose binding 1)
- WASF2 (WASP family member 2)
- ARF4 (ARF GTPase 4)
- RBPJ (recombination signal binding protein for immunoglobulin kappa J region)
- RPS27 (ribosomal protein S27)
- ZNF292 (zinc finger protein 292)
- WSB1 (WD repeat and SOCS box containing 1)
- COG6 (component of oligomeric golgi complex 6)
- BPNT2 (3'(2'), 5'-bisphosphate nucleotidase 2)
- MLF1 (myeloid leukemia factor 1)
- GNAI3 (G protein subunit alpha i3)
- MLEC (malectin)
- CEP135 (centrosomal protein 135)
- PPDPF (pancreatic progenitor cell differentiation and proliferation factor)
- KDM2A (lysine demethylase 2A)
- AHCYL1 (adenosylhomocysteinase like 1)
- COPB1 (coat protein complex I subunit beta 1)
- PGM3 (phosphoglucomutase 3)
- MSH6 (mutS homolog 6)
- KHDC4 (KH domain containing 4, pre-mRNA splicing factor)
- TMEM14B (transmembrane protein 14B)
- PDIA6 (protein disulfide isomerase family A member 6)
- TMEM39A (transmembrane protein 39A)
- RAB1A (RAB1A, member RAS oncogene family)
- TRIO (trio Rho guanine nucleotide exchange factor)
- ARHGEF10 (Rho guanine nucleotide exchange factor 10)
- MORF4L2 (mortality factor 4 like 2)
- STAT3 (signal transducer and activator of transcription 3)
- GOLGA2 (golgin A2)
- YAP1 (Yes1 associated transcriptional regulator)
- PPM1L (protein phosphatase, Mg2+/Mn2+ dependent 1L)
- MLLT10 (MLLT10 histone lysine methyltransferase DOT1L cofactor)
- CSNK1A1 (casein kinase 1 alpha 1)
- MARCHF4 (membrane associated ring-CH-type finger 4)
- UBR5 (ubiquitin protein ligase E3 component n-recognin 5)
- ARIH1 (ariadne RBR E3 ubiquitin protein ligase 1)
- NCOR2 (nuclear receptor corepressor 2)
- GORASP2 (golgi reassembly stacking protein 2)
- WDR43 (WD repeat domain 43)
- PCBP2 (poly(rC) binding protein 2)
- TMF1 (TATA element modulatory factor 1)
- HIVEP2 (HIVEP zinc finger 2)
- YBX1 (Y-box binding protein 1)
- PDIA3 (protein disulfide isomerase family A member 3)
- NDRG1 (N-myc downstream regulated 1)
- ZKSCAN1 (zinc finger with KRAB and SCAN domains 1)
- FCHSD2 (FCH and double SH3 domains 2)

Decreased expression (100):
- TFPI2 (tissue factor pathway inhibitor 2)
- AKAP12 (A-kinase anchoring protein 12)
- TMSB10 (thymosin beta 10)
- TM4SF1 (transmembrane 4 L six family member 1)
- PDE4D (phosphodiesterase 4D)
- ATP1B3 (ATPase Na+/K+ transporting subunit beta 3)
- VIM (vimentin)
- TXNRD1 (thioredoxin reductase 1)
- UBC (ubiquitin C)
- PDE10A (phosphodiesterase 10A)
- PTMA (prothymosin alpha)
- RPS27A (ribosomal protein S27a)
- SCD (stearoyl-CoA desaturase)
- IMMP2L (inner mitochondrial membrane peptidase subunit 2)
- ACTG1 (actin gamma 1)
- RPLP1 (ribosomal protein lateral stalk subunit P1)
- IGF1R (insulin like growth factor 1 receptor)
- NHS (NHS actin remodeling regulator)
- NPM1 (nucleophosmin 1)
- TANC2 (tetratricopeptide repeat, ankyrin repeat and coiled-coil containing 2)
- ERC1 (ELKS/RAB6-interacting/CAST family member 1)
- IFI6 (interferon alpha inducible protein 6)
- CALM2 (calmodulin 2)
- ITPR2 (inositol 1,4,5-trisphosphate receptor type 2)
- AHNAK (AHNAK nucleoprotein)
- CCT4 (chaperonin containing TCP1 subunit 4)
- HLA-B (major histocompatibility complex, class I, B)
- PHLDB2 (pleckstrin homology like domain family B member 2)
- MYL12B (myosin light chain 12B)
- NCOA7 (nuclear receptor coactivator 7)
- OSMR (oncostatin M receptor)
- ITGB1 (integrin subunit beta 1)
- DNAH14 (dynein axonemal heavy chain 14)
- RPS24 (ribosomal protein S24)
- IER3 (immediate early response 3)
- CAVIN1 (caveolae associated protein 1)
- RIMS2 (regulating synaptic membrane exocytosis 2)
- SEMA3C (semaphorin 3C)
- EIF4A1 (eukaryotic translation initiation factor 4A1)
- SMURF2 (SMAD specific E3 ubiquitin protein ligase 2)
- WWOX (WW domain containing oxidoreductase)
- RPLP0 (ribosomal protein lateral stalk subunit P0)
- RPS4X (ribosomal protein S4 X-linked)
- TFPI (tissue factor pathway inhibitor)
- MTHFD1L (methylenetetrahydrofolate dehydrogenase (NADP+ dependent) 1 like)
- MCL1 (MCL1 apoptosis regulator, BCL2 family member)
- DNAJA1 (DnaJ heat shock protein family (Hsp40) member A1)
- TPI1 (triosephosphate isomerase 1)
- AEBP2 (AE binding protein 2)
- YWHAB (tyrosine 3-monooxygenase/tryptophan 5-monooxygenase activation protein beta)
- NFE2L2 (NFE2 like bZIP transcription factor 2)
- DDX17 (DEAD-box helicase 17)
- BLTP2 (bridge-like lipid transfer protein family member 2)
- STC1 (stanniocalcin 1)
- MAP7 (microtubule associated protein 7)
- RPS21 (ribosomal protein S21)
- DDX5 (DEAD-box helicase 5)
- ATP2B1 (ATPase plasma membrane Ca2+ transporting 1)
- DENND5B (DENN domain containing 5B)
- ATRX (ATRX chromatin remodeler)
- S100A10 (S100 calcium binding protein A10)
- ENO1 (enolase 1)
- RPL19 (ribosomal protein L19)
- SLC38A2 (solute carrier family 38 member 2)
- ADARB2 (adenosine deaminase RNA specific B2 (inactive))
- ZFAND3 (zinc finger AN1-type containing 3)
- S100A6 (S100 calcium binding protein A6)
- TRMT11 (tRNA methyltransferase 11)
- CPLANE1 (ciliogenesis and planar polarity effector complex subunit 1)
- BZW1 (basic leucine zipper and W2 domains 1)
- RPL7L1 (ribosomal protein L7 like 1)
- ANKS1B (ankyrin repeat and sterile alpha motif domain containing 1B)
- SNAP25 (synaptosome associated protein 25)
- PRH1 (proline rich protein HaeIII subfamily 1)
- LRP1B (LDL receptor related protein 1B)
- PHF3 (PHD finger protein 3)
- PNRC1 (proline rich nuclear receptor coactivator 1)
- NIPBL (NIPBL cohesin loading factor)
- GNAS (GNAS complex locus)
- HMGA2 (high mobility group AT-hook 2)
- EIF4G3 (eukaryotic translation initiation factor 4 gamma 3)
- CDK17 (cyclin dependent kinase 17)
- ITGA2 (integrin subunit alpha 2)
- PDE4B (phosphodiesterase 4B)
- SLC25A36 (solute carrier family 25 member 36)
- PARP14 (poly(ADP-ribose) polymerase family member 14)
- PMEPA1 (prostate transmembrane protein, androgen induced 1)
- SLC38A1 (solute carrier family 38 member 1)
- XPOT (exportin for tRNA)
- RPL9 (ribosomal protein L9)
- CDC42BPA (CDC42 binding protein kinase alpha)
- SMYD3 (SET and MYND domain containing 3)
- RPL34 (ribosomal protein L34)
- NLGN1 (neuroligin 1)
- RPL31 (ribosomal protein L31)
- HDAC8 (histone deacetylase 8)
- SLC4A7 (solute carrier family 4 member 7)
- ZMYM2 (zinc finger MYM-type containing 2)
- ATF6 (activating transcription factor 6)
- BCAS3 (BCAS3 microtubule associated cell migration factor)

Set: Ponatinib_NCI-H23
Ponatinib perturbation in NCI-H23 cell line (Tahoe Therapeutics)
